Organism: Mus musculus
Source: Enrichr library SysMyo Muscle Gene Sets
Set type: genes differentially expressed in disease samples or models against controls
Resource: http://sys-myo.rhcloud.com/

Down-regulated or lower (17):
- Ddx4 (DEAD box helicase 4)
- Fmr1nb (Fmr1 neighbor)
- Gpat2 (glycerol-3-phosphate acyltransferase 2, mitochondrial)
- Lgals3 (lectin, galactose binding, soluble 3)
- Mrc1 (mannose receptor, C type 1)
- Parp12 (poly (ADP-ribose) polymerase family, member 12)
- Plac8 (placenta-specific 8)
- Cap1 (cyclase associated actin cytoskeleton regulatory protein 1)
- Rbm44 (RNA binding motif protein 44)
- Rpl39l (ribosomal protein L39-like)
- Rps4l (ribosomal protein S4-like)
- Slc25a31 (solute carrier family 25 (mitochondrial carrier; adenine nucleotide translocator), member 31)
- Srsf10 (serine and arginine-rich splicing factor 10)
- Sycp3 (synaptonemal complex protein 3)
- Tesc (tescalcin)
- Tex15 (testis expressed gene 15 meiosis and synapsis associated)
- Tnni2 (troponin I, skeletal, fast 2)

Gene list: MGS1140 Murine E18 heart Lsd1 KO v WT GSE45583
Study: GSE45583
